# CPC001 PC3 6H-l-732,138-10.0

Organism: Homo sapiens
Source: Enrichr library LINCS L1000 Chem Pert
Set type: genes differentially expressed after treatment with a drug or compound
Resource: https://clue.io/

Up-regulated or higher (29):
POLR2I, IGF1R, INO80B, PGAM1, HAVCR1, COLGALT2, ATP1B1, CHAC1, PSORS1C2, ATN1, ITCH, DTNA, INTS9, ZXDC, ARID4B, DKFZP434A062, LAMA5, IL16, OSBPL7, ADGRG1, IL6ST, PPFIBP2, MELK, RPS6KB1, GNG5,
KCNJ12, AIF1, DICER1, CXCR4

Down-regulated or lower (27):
C6orf62, ADRB3, DOCK6, DNAH17, CCNF, LINC00574, CCDC25, CENPS, CMAS, DDR1, RAC2, ALDH6A1, ACSBG1, DNAJC4, ATF7IP, CLEC4A, PUM2, NALF2, CDADC1, CCDC33, ARL2BP, PRDX6, PYY, FDFT1, ABHD6,
DAG1, GOLM1
